Gene list: BRD-K34363599_-666_HEPG2_6.0_h_10.0_um
Species: Homo sapiens
Database: Harmonizome dataset LINCS L1000 CMAP Signatures of Differentially Expressed Genes for Small Molecules
Set type: small molecule perturbation
Association: gene-small molecule associations by differential expression of gene following small molecule perturbation
Measurement: gene expression by L1000 assay

Increased expression (89):
- CELF2 (CUGBP Elav-like family member 2)
- CD40 (CD40 molecule)
- STC1 (stanniocalcin 1)
- FABP4 (fatty acid binding protein 4)
- NMRK1 (nicotinamide riboside kinase 1)
- GOLT1B (golgi transport 1B)
- WARS1 (tryptophanyl-tRNA synthetase 1)
- GEM (GTP binding protein overexpressed in skeletal muscle)
- DDIT3 (DNA damage inducible transcript 3)
- GYPC (glycophorin C (Gerbich blood group))
- FBXL12 (F-box and leucine rich repeat protein 12)
- EGR3 (early growth response 3)
- MEIS2 (Meis homeobox 2)
- RRAGD (Ras related GTP binding D)
- SOCS2 (suppressor of cytokine signaling 2)
- ITGA4 (integrin subunit alpha 4)
- KLF4 (KLF transcription factor 4)
- DKK3 (dickkopf Wnt signaling pathway inhibitor 3)
- THBS1 (thrombospondin 1)
- ANGPTL2 (angiopoietin like 2)
- GPNMB (glycoprotein nmb)
- MBNL2 (muscleblind like splicing regulator 2)
- CYP4B1 (cytochrome P450 family 4 subfamily B member 1)
- HES1 (hes family bHLH transcription factor 1)
- ETS2 (ETS proto-oncogene 2, transcription factor)
- GRB10 (growth factor receptor bound protein 10)
- ZFP36 (ZFP36 zinc finger CCCH-type)
- CLEC2B (C-type lectin domain family 2 member B)
- DDIT4 (DNA damage inducible transcript 4)
- NFE2L2 (NFE2 like bZIP transcription factor 2)
- LRIG1 (leucine rich repeats and immunoglobulin like domains 1)
- MEIS1 (Meis homeobox 1)
- KLF6 (KLF transcription factor 6)
- SQSTM1 (sequestosome 1)
- SERPINE1 (serpin family E member 1)
- IDO1 (indoleamine 2,3-dioxygenase 1)
- ARID5B (AT-rich interaction domain 5B)
- NAV2 (neuron navigator 2)
- DUSP6 (dual specificity phosphatase 6)
- IL7R (interleukin 7 receptor)
- EFEMP1 (EGF-like fibulin extracellular matrix protein 1)
- WIPI1 (WD repeat domain, phosphoinositide interacting 1)
- ATF3 (activating transcription factor 3)
- IGFBP5 (insulin like growth factor binding protein 5)
- FAM107A (family with sequence similarity 107 member A)
- HBEGF (heparin binding EGF like growth factor)
- NIBAN1 (niban apoptosis regulator 1)
- TFAP2B (transcription factor AP-2 beta)
- MME (membrane metalloendopeptidase)
- NTRK2 (neurotrophic receptor tyrosine kinase 2)
- PTN (pleiotrophin)
- IGHM (immunoglobulin heavy constant mu)
- IGLL3P (immunoglobulin lambda like polypeptide 3, pseudogene)
- NQO1 (NAD(P)H quinone dehydrogenase 1)
- ARMCX1 (armadillo repeat containing X-linked 1)
- CCNA1 (cyclin A1)
- NR4A3 (nuclear receptor subfamily 4 group A member 3)
- ZFP36L1 (ZFP36 like 1 zinc finger CCCH-type)
- ARMCX2 (armadillo repeat containing X-linked 2)
- EMP1 (epithelial membrane protein 1)
- TIMP2 (TIMP metallopeptidase inhibitor 2)
- AREG (amphiregulin)
- SFRP1 (secreted frizzled related protein 1)
- HBP1 (HMG-box transcription factor 1)
- XIST (X inactive specific transcript)
- MAFF (MAF bZIP transcription factor F)
- AQP3 (aquaporin 3 (Gill blood group))
- SMAD3 (SMAD family member 3)
- KRT13 (keratin 13)
- 1060P11.3
- CXCL8 (C-X-C motif chemokine ligand 8)
- S100A8 (S100 calcium binding protein A8)
- NR4A1 (nuclear receptor subfamily 4 group A member 1)
- GREM1 (gremlin 1, DAN family BMP antagonist)
- IER3 (immediate early response 3)
- MECOM (MDS1 and EVI1 complex locus)
- EGR1 (early growth response 1)
- CSRP2 (cysteine and glycine rich protein 2)
- ARL4C (ARF like GTPase 4C)
- JCHAIN (joining chain of multimeric IgA and IgM)
- RND3 (Rho family GTPase 3)
- SPRR3 (small proline rich protein 3)
- S100A9 (S100 calcium binding protein A9)
- PHLDA1 (pleckstrin homology like domain family A member 1)
- LY96 (lymphocyte antigen 96)
- CRABP1 (cellular retinoic acid binding protein 1)
- TRIM2 (tripartite motif containing 2)
- CD9 (CD9 molecule)
- ARHGEF2 (Rho/Rac guanine nucleotide exchange factor 2)

Decreased expression (35):
ACAT2, AP2B1, ARL6IP1, ASCL1, CLU, CST3, DCN, DDB2, DHRS11, EIF1AY, EIF4B, FASTKD5, HEXIM1, HSPA1A, ITGB1BP1, KBTBD11, KDM5D, KIF20A, MAP7, METRN, NDRG3, NME4, NNMT, NPY, NUP62,
PIP4K2B, PRKCA, QPCT, SLC25A15, SLC39A6, TIMM13, TLR4, TMEM14A, TRAPPC3, VCAN
